CPC019 MCF7 24H-BRD-K00627859-10.0
Homo sapiens, Enrichr library LINCS L1000 Chem Pert

Set type: genes differentially expressed after treatment with a drug or compound
Resource: https://clue.io/

Up-regulated or higher (63):
- UGT8 (UDP glycosyltransferase 8)
- GTPBP8 (GTP binding protein 8)
- BRD3OS (BRD3 opposite strand)
- ARHGEF3 (Rho guanine nucleotide exchange factor 3)
- LHCGR (luteinizing hormone/choriogonadotropin receptor)
- ARHGAP19 (Rho GTPase activating protein 19)
- ERGIC3 (ERGIC and golgi 3)
- ATP6V0E1 (ATPase H+ transporting V0 subunit e1)
- COPZ1 (coat protein complex I subunit zeta 1)
- RASA1 (RAS p21 protein activator 1)
- LSM14A (LSM14A mRNA processing body assembly factor)
- IKZF4 (IKAROS family zinc finger 4)
- GJD2 (gap junction protein delta 2)
- CNPPD1 (cyclin Pas1/PHO80 domain containing 1)
- APLNR (apelin receptor)
- CLU (clusterin)
- CALY (calcyon neuron specific vesicular protein)
- ID4 (inhibitor of DNA binding 4)
- PLS1 (plastin 1)
- CD81 (CD81 molecule)
- HIC2 (HIC ZBTB transcriptional repressor 2)
- MTCL1 (microtubule crosslinking factor 1)
- KLHL26 (kelch like family member 26)
- DKFZP434A062 (uncharacterized LOC26102)
- ABCA6 (ATP binding cassette subfamily A member 6)
- ATP6V0A1 (ATPase H+ transporting V0 subunit a1)
- ENSA (endosulfine alpha)
- INF2 (inverted formin 2)
- DUSP22 (dual specificity phosphatase 22)
- ETF1 (eukaryotic translation termination factor 1)
- FERMT2 (FERM domain containing kindlin 2)
- CAD (carbamoyl-phosphate synthetase 2, aspartate transcarbamylase, and dihydroorotase)
- CAPRIN1 (cell cycle associated protein 1)
- ALPG (alkaline phosphatase, germ cell)
- PECR (peroxisomal trans-2-enoyl-CoA reductase)
- GPD2 (glycerol-3-phosphate dehydrogenase 2)
- FBXO24 (F-box protein 24)
- TCP11L1 (t-complex 11 like 1)
- AKT3 (AKT serine/threonine kinase 3)
- TM4SF1 (transmembrane 4 L six family member 1)
- GHR (growth hormone receptor)
- CEP68 (centrosomal protein 68)
- AKR1C3 (aldo-keto reductase family 1 member C3)
- IGF1R (insulin like growth factor 1 receptor)
- ARMH3 (armadillo like helical domain containing 3)
- BNIP3 (BCL2 interacting protein 3)
- CCL17 (C-C motif chemokine ligand 17)
- SH3BP5 (SH3 domain binding protein 5)
- GAPDH (glyceraldehyde-3-phosphate dehydrogenase)
- CCDC144A (coiled-coil domain containing 144A)
- DTX2 (deltex E3 ubiquitin ligase 2)
- B9D2 (B9 domain containing 2)
- IQCC (IQ motif containing C)
- MIA2 (MIA SH3 domain ER export factor 2)
- CREB1 (cAMP responsive element binding protein 1)
- PPP2R5D (protein phosphatase 2 regulatory subunit B'delta)
- IFNW1 (interferon omega 1)
- MARS1 (methionyl-tRNA synthetase 1)
- HLF (HLF transcription factor, PAR bZIP family member)
- NR3C1 (nuclear receptor subfamily 3 group C member 1)
- ABCA5 (ATP binding cassette subfamily A member 5)
- CHN2 (chimerin 2)
- XK (X-linked Kx blood group antigen, Kell and VPS13A binding protein)

Down-regulated or lower (47):
ACOT13, ACTB, ADAM5, ANKRD27, ARHGDIB, ARHGEF40, ASB1, ATP5MJ, BAD, BAHD1, BCR, BOP1, BTN3A1, C2CD2, CALCOCO1, CAP2, CCNF, CD47, CD84, CDH1, CDKL5, CES3, CIB2, CNTLN, COA1,
DAXX, DEGS1, DUSP3, DUSP4, EIF4EBP1, FERMT2, FRAT2, GFI1B, GMIP, GPATCH3, HADHB, HROB, MYL9, PSME2, RPN1, STAT5B, SYK, TFDP1, TGFBR2, TIMM17B, UBE3B, ZC2HC1C
